Gene set: GSE159678 4 V 2 CHLOROQUINE HUMAN
Species: Homo sapiens
Database: Enrichr library RummaGEO DrugPerturbations 2025
Study: GSE159678
Set type: genes differentially expressed after treatment with a drug or compound
Resource: https://rummageo.com/

Up-regulated or higher (999):
ABAT, ABCB10, ABCD3, ABLIM3, ABRACL, ACAA1, ACAP2, ACCS, ACER3, ACOX2, ACP3, ACTR6, ADAM30, ADD3, ADGRA2, ADGRE1, ADGRE5, ADRB2, ADSS2, AFTPH, AGFG1, AGO4, AGTPBP1, AIM2, AK3,
AKAP10, AKAP13, AKAP9, ALAD, ALG6, ALOX12, AMMECR1, AMPD2, ANKRD13D, ANKRD35, ANKRD44, ANKRD50, ANO6, ANP32A, ANP32E, ANTXR2, ANXA1, ANXA3, AOAH, AP1S2, APAF1, APBB1IP, APOBEC3C, ARB2A, ARFGEF1,
ARHGAP11A, ARHGAP15, ARHGAP19, ARHGAP26, ARHGAP27, ARHGAP4, ARHGDIB, ARHGEF3, ARHGEF6, ARID4B, ARIH1, ARL5A, ARMC8, ARMCX3, ASF1A, ASGR2, ASH2L, ASXL2, ATAD2, ATAD2B, ATAD5, ATF7, ATF7IP, ATP11B, ATP2B4,
ATP8B4, ATPAF1, ATRX, BARD1, BAZ2B, BCAP29, BIN2, BIRC6, BLTP3B, BNIP2, BOD1L1, BPI, BPTF, BRD10, BTK, BUB1B, C11orf21, C18orf54, C19orf38, C1GALT1, C1orf162, C1orf56, C21orf91, C4orf33, C4orf46,
C5AR2, C6orf62, C9orf72, CADM1, CALD1, CALM2, CALML4, CAMKMT, CAP1, CAPN2, CAPZA1, CAPZA2, CARD16, CARD6, CASP1, CASP10, CASP4, CASP5, CASP8, CC2D2B, CCDC149, CCDC159, CCDC69, CCDC85B, CCND3,
CCNE2, CCNG1, CCNG2, CCP110, CCR2, CD177, CD1D, CD300A, CD300C, CD300E, CD300H, CD300LB, CD302, CD33, CD36, CD38, CD93, CDA, CDADC1, CDC27, CDC40, CDC42, CDC50A, CDC6, CDK1,
CDK13, CDK19, CDK2AP1, CDKN2C, CDKN2D, CEACAM21, CEACAM4, CEBPD, CELF2, CEMIP2, CENPE, CEP152, CEP192, CEP295, CEP57, CEP85L, CEP97, CFP, CGGBP1, CHD1, CHPT1, CHST15, CHST8, CIDEB, CISD1,
CITED2, CLCN4, CLEC1B, CLEC4D, CLEC7A, CLSTN1, CLTCL1, CLU, CMIP, CMTM4, CNEP1R1, CNOT2, COL25A1, COPS2, CORO1A, COX6C, CPE, CPNE3, CPPED1, CR1, CRACR2A, CRBN, CREB5, CRIPT, CRISPLD2,
CRLF3, CRLS1, CSNK1A1L, CSTA, CTDSPL2, CUL4B, CUL5, CX3CR1, CXorf38, CYSLTR1, CYSLTR2, DCAF10, DCK, DCLRE1C, DCP2, DCTN4, DECR1, DEF6, DEK, DENND10, DENND1A, DENND3, DGAT2, DGKD, DGKG,
DHFR, DHRS12, DHX57, DIAPH1, DIAPH2, DISC1, DMAP1, DMTN, DNA2, DNAJB14, DNM1L, DOCK11, DOCK2, DOCK8, DOK2, DPY19L1, DPY19L3, DR1, DTL, DUSP6, DYSF, E2F2, E2F8, ECE1, EDEM3,
EID1, EIF2S3, EIF3E, EIF3M, EIF4E3, ELK4, ELMOD2, ELOVL3, EMB, ENC1, ENDOD1, ENTPD1, EPS15, EPS8L1, ERC2, ERGIC2, ERP27, ETAA1, ETFDH, ETFRF1, EVI2A, EVI2B, EXOC3L2, EXOC6, F5,
FAM111A, FAM124B, FAM13A, FAM204A, FAM217B, FAM8A1, FANCB, FAR2, FASN, FBXL4, FBXL5, FBXO11, FBXO3, FBXO38, FBXO9, FBXW2, FBXW7, FCAR, FCN1, FEM1C, FES, FEZ2, FGD2, FGD3, FGD4,
FGF23, FGL2, FHIP1B, FHIP2A, FLII, FLOT2, FMO5, FNTA, FOXN2, FPR1, FPR2, FRAT1, FRAT2, FRMD3, GALNT3, GAPDH, GAPT, GCA, GCH1, GCNT1, GDAP2, GIMAP1, GIMAP2, GIMAP4, GIMAP6,
GIMAP7, GIMAP8, GIT2, GLCE, GLIPR1, GLMN, GLYAT, GMCL1, GMDS, GMFG, GNAQ, GNAZ, GOLM1, GOLPH3L, GPBAR1, GPBP1, GPR141, GPR155, GPR160, GPR65, H1-2, H1-3, H1-5, H2AJ, H2BC15,
H2BC18, H2BC21, H3C13, H4C15, HACD4, HAPSTR1, HAUS6, HCFC2, HCLS1, HCST, HDAC4, HDHD2, HEATR5B, HEBP2, HELZ, HEXIM2, HHEX, HIKESHI, HMGB2, HMGN3, HNRNPA3, HNRNPD, HNRNPU, HOOK3, HORMAD1,
HPGD, HPSE, HRH2, HSH2D, HYCC1, HYCC2, ICAM2, ICAM3, IFITM2, IFT20, IGFBP7, IKZF1, IL21, IMPA2, INKA2, INO80D, INPP4A, INPP5D, INSIG2, INTS2, INTS6L, INTS7, INTS8, IPCEF1, IQSEC1,
IRAG1, IRAG2, IRAK3, IRAK4, IREB2, ITFG1, ITGA2, ITGA4, ITGAL, ITGAM, ITGB7, ITM2B, ITSN2, IVNS1ABP, JAK2, JAML, JAZF1, JMJD1C, KANSL1, KAT2B, KBTBD11, KCNE3, KCNJ2, KCTD15, KCTD3,
KCTD6, KDM1B, KDM7A, KIAA0232, KIAA0825, KIAA1586, KIF15, KL, KLF13, KLF2, KLF3, KLF7, KLHDC7B, KLHL2, KLHL42, KMT2C, KMT5B, KNL1, KSR1, LATS1, LBR, LGI2, LILRA3, LILRA5, LIN7A,
LIPN, LMBR1, LMNB1, LMO2, LNPEP, LPAR6, LPGAT1, LPP, LRFN1, LRRFIP1, LRRFIP2, LRRK2, LTB4R, LTN1, LY6G6F, LYPLA1, LYST, MAML3, MAN2A1, MANSC1, MAP2K6, MAP3K1, MAP3K5, MAPK14, MARCHF1,
MARCHF7, MATCAP1, MBD5, MBNL1, MBNL3, MBTD1, MCL1, MCTP1, MED13L, MED4, MEF2A, MEF2C, MEFV, MEGF9, MGAM, MIA3, MICAL2, MIER1, MINDY1, MIOS, MIS18BP1, MKI67, MKLN1, MLXIP, MMGT1,
MMP17, MND1, MNDA, MOB1A, MON2, MOSPD2, MPIG6B, MPP7, MPPE1, MPZL2, MRPS18C, MS4A6A, MSH3, MSL3, MSN, MSRB2, MT1F, MT1X, MTARC1, MTF2, MTM1, MTMR11, MTMR3, MTPN, MXD3,
MYCBP, MYCBP2, MYH9, MYL12A, MYL9, MYO15B, MYO7A, MYO7B, NAA16, NAAA, NACC2, NAE1, NAIP, NCAPD2, NCAPG, NCKAP1L, NCOA2, NCOR1, NDUFB1, NEIL3, NEXN, NFE2, NIN, NIPAL2, NIPAL3,
NIPBL, NIPSNAP3A, NKAPD1, NLK, NLRC4, NLRP1, NLRP12, NLRP3, NME8, NR2C1, NRAS, NREP, NRG1, NSD1, NSD3, NT5C3A, NUDT16, NUDT19, NUDT4, NUFIP2, NUP42, OR2T8, ORMDL1, OSBPL9, OTULINL,
OXR1, P2RY1, P2RY13, P2RY14, PABIR1, PABIR2, PADI4, PARP3, PBX2, PCDHB11, PCNP, PDHB, PDLIM2, PDS5B, PDZD8, PECR, PELI2, PFDN4, PGAP1, PGGT1B, PGM1, PGM5, PHC3, PHF14, PHF20L1,
PHF21A, PHF3, PHIP, PHKA2, PIBF1, PIGB, PIGF, PIK3CG, PIKFYVE, PIP4K2A, PIP5K1B, PKN2, PLA2G4A, PLAC8, PLB1, PLBD1, PLCB1, PLCB2, PLCL2, PLPP6, PLSCR3, PMS1, PNRC2, POC1B, POC1B-GALNT4,
POLD3, POLK, POLR3F, POTEF, PPIP5K2, PPM1L, PPP1R12B, PPP1R3D, PPP2R5A, PPP2R5E, PPP3CA, PPP3R1, PPWD1, PRIMPOL, PRKAA1, PRKAR2B, PRKCA, PRKD3, PRKG1, PRMT2IP, PROC, PROSER2, PRP4K, PRPF38B, PRR14L,
PSMD6, PSRC1, PSTPIP1, PTAR1, PTBP3, PTEN, PTGFR, PTPN18, PTPN22, PTPRC, PTPRU, PTRHD1, PUS7L, PWWP2A, PXDN, PYCARD, QKI, R3HDM2, RAB11FIP1, RAB27A, RAB31, RAB33B, RAB3A, RAB44, RAB8B,
RALGAPA2, RAP1B, RAP1GAP2, RASA2, RASGRP4, RASSF2, RBIS, RBL1, RBM25, RBM26, RBM39, RBM41, RBM44, RBMS2, RBP7, RC3H1, RCHY1, RCOR3, RCSD1, RELCH, RELL1, REPS2, RERE, RESF1, RETN,
RFX7, RGS14, RGS2, RGS3, RHOBTB1, RIC1, RIN1, RIN3, RIOK3, RIPOR2, RLF, RLIM, RMI1, RNASE2, RNASE6, RNASET2, RNF125, RNF138, RNF146, RNF149, RNF175, RNGTT, RO60, ROCK1, RPAP3,
RPL17-C18orf32, RPRD2, RSBN1L, RUMY4, S100A12, S100A4, S100A8, S100A9, S100G, S100P, S100Z, S1PR3, SACM1L, SAXO6, SCLT1, SELL, SEMA4B, SENP6, SENP7, SEPSECS, SERP1, SERPINA1, SERPINB1, SERPINB10, SERPINB6,
SERPINB8, SERPINB9, SESTD1, SETD2, SETX, SGMS2, SH3TC2, SHOC2, SHROOM1, SIAE, SIAH2, SIGIRR, SIGLEC14, SIGLEC16, SIPA1L1, SIRPD, SKA2, SKA3, SLC10A7, SLC16A7, SLC24A4, SLC25A12, SLC25A15, SLC25A2, SLC25A46,
SLC26A8, SLC2A9, SLC35A1, SLC35D2, SLC40A1, SLC46A2, SLC6A4, SLC9A9, SLCO1B1, SLCO2A1, SLF1, SLFN12, SLITRK4, SLMAP, SLTM, SLX4IP, SMAD1, SMARCA2, SMCHD1, SMNDC1, SNRK, SNRNP27, SNRPE, SNX13, SNX14,
SNX18, SNX21, SOS1, SOS2, SPAG1, SPATA1, SPECC1, SPIDR, SPMIP11, SPOCK1, SPOPL, SPRY3, SPTLC2, SREK1IP1, SRGN, SRP9, SRPK2, SSBP2, SSH2, SSX2IP, ST8SIA4, STAB1, STAC3, STIL, STIM1,
STING1, STK17B, STK26, STK38, STK38L, STK39, STMP1, STN1, STON2, STX12, STX16, STX17, STYX, SUCLG2, SULT1A1, SULT1A3, SULT1B1, SUSD1, SVIL, SYCP2, SYF2, SYNC, SYNE3, SYNGAP1, SYNJ1,
TAB3, TAC4, TACC3, TAF1, TAF15, TAF9B, TAFA2, TAOK1, TAPT1, TASOR, TATDN3, TBC1D31, TBC1D3D, TCEA1, TCHP, TDRD9, TENT2, TET1, TET2, THOC2, THUMPD1, TIRAP, TK1, TK2, TLE4,
TLR2, TLR6, TLR7, TM9SF4, TMEM131L, TMEM154, TMEM167A, TMEM170B, TMEM229B, TMEM38A, TMEM71, TMLHE, TMOD2, TMPO, TMT1A, TMTC2, TMX3, TNFSF10, TNFSF8, TNK2, TOP2A, TPM3, TRA2A, TRAF3IP3, TRAM2,
TRAPPC13, TRAPPC6B, TRIM14, TRIM38, TRIM55, TRIM58, TRIM7, TRIM71, TRIQK, TRMT1L, TRPV4, TSC22D3, TSPAN2, TSPAN32, TTBK2, TTC14, TTC17, TUBB, TUG1, TUT7, TXLNG, TXNIP, U2SURP, UBA7, UBE2D3,
UBE2H, UBE2W, UBLCP1, UBR3, UBXN2B, UHMK1, ULK2, USF3, USP1, USP15, USP25, USP3, USP33, USP48, USP8, VAMP4, VCAN, VCL, VCPIP1, VIT, VNN2, VPS13B, VPS13D, VPS29, VPS36,
VSIR, VSTM1, WDFY2, WDR26, WDR49, WSB1, XKR8, XRCC4, XXYLT1, YPEL2, YWHAH, ZBED11, ZBED6, ZBTB11, ZBTB18, ZBTB34, ZBTB37, ZFAND5, ZFC3H1, ZFP69, ZMYM2, ZNF106, ZNF148, ZNF185, ZNF207,
ZNF277, ZNF280D, ZNF41, ZNF449, ZNF451, ZNF467, ZNF480, ZNF487, ZNF516, ZNF518A, ZNF564, ZNF638, ZNF644, ZNF652, ZNF654, ZNF655, ZNF770, ZNF800, ZNF81, ZNF91, ZNF92, ZRANB2, ZSWIM6, ZUP1

Down-regulated or lower (836):
A2M, A4GALT, AARS1, ABCB5, ABCC1, ABCD4, ABCG2, ABHD12, ABL2, ACE, ACHE, ACO1, ACOT2, ACP5, ACSF2, ACVR2B, ADA, ADAM12, ADAM28, ADAT3, ADGRB1, ADM2, ADRA2B, ADTRP, AFDN,
AGAP3, AHRR, AIFM2, AK4, AK8, AKR1B1, AKT1S1, AKT3, ALDH1A2, ALPK2, ALX3, AMDHD2, AMOT, AMPD3, ANKRD29, ANKRD33B, ANKRD63, ANKS3, ANO9, AP1S3, AP3M2, APBA1, APBA3, AQP2, ARHGAP10,
ARHGAP22, ARHGEF9, ARID5A, ARMC9, ARNT2, ARPP21, ARVCF, ASNS, ATF3, ATP13A3, ATP6V0A2, ATP9B, AVPI1, B3GNT4, B4GALNT1, BAG3, BAIAP2, BANP, BBC3, BBS4, BCAR3, BCAT1, BHLHE40, BICDL1, BIN1,
BIRC3, BMAL2, BMP1, BMP8A, BTBD18, BTBD19, BTG3, C10orf67, C11orf87, C15orf62, C1orf159, C20orf204, C2CD4B, C3, C3orf18, CABIN1, CABLES1, CACNA1G, CADPS, CALU, CAMK1D, CAMK1G, CAPRIN2, CARD14, CASTOR1,
CAVIN4, CBFA2T2, CBLN3, CCDC154, CCDC187, CCDC57, CCDC93, CCL18, CCL2, CCL22, CCL24, CCL3, CCL3L1, CCL4, CCL7, CCM2, CCND1, CCR7, CCRL2, CCT8L2, CD109, CD200, CD209, CD22, CD276,
CD40, CD59, CD72, CD81, CD83, CDAN1, CDC42BPB, CDCA4, CDK10, CDK14, CDK4, CDK5RAP2, CELSR1, CEP170, CEP170B, CERS4, CFAP410, CFAP91, CHAC1, CHEK2, CHKA, CHST7, CHTF18, CIPC, CKB,
CLCN6, CLCN7, CLDN12, CLDN14, CLDN2, CLDN23, CLEC20A, CLIC5, CLN8, CNOT12, CNRIP1, COL22A1, COL2A1, COL5A1, COL6A1, COL7A1, COXFA4L3, CPLX2, CPNE7, CPSF4, CREM, CRLF2, CRY1, CSF1, CSNK1E,
CSTB, CSTPP1, CTC1, CTNS, CTSL, CTTNBP2NL, CXCL2, CXCL8, CXXC1, CXXC5, CYB561A3, CYP27A1, CYP27B1, CYP4A22, DAGLA, DBF4, DBF4B, DCANP1, DCBLD2, DDIT3, DDR1, DDX55, DEGS2, DENND11, DENND2D,
DEPDC5, DGCR8, DHCR24, DHRS3, DHX34, DLGAP2, DLL1, DLX5, DNAH17, DNAJC5B, DNAJC6, DNER, DNHD1, DNMT3L, DOCK3, DOCK4, DOCK6, DOK7, DOT1L, DRD3, DRGX, DTX2, DUSP10, DUSP4, DUSP5,
DVL2, DYRK3, E2F6, EARS2, EFCAB9, EHF, EIF2AK3, ELL3, ELOVL4, EMILIN1, EML4, ENO3, ENOSF1, ENOX1, EPB41L2, EPOP, ERN1, ESPL1, ESPNL, ETV3, ETV5, EVC, EVL, EXOSC7, EXTL1,
EYA4, FABP4, FABP5, FAIM, FAM167B, FAM216B, FAM222A, FAM3C, FAM50A, FARP2, FBXL15, FBXO10, FBXO31, FCMR, FDX1, FJX1, FLCN, FLRT2, FMNL3, FNIP1, FNIP2, FOXO3B, FOXRED2, FPGS, FPR3,
FRMD6, FRMPD2, FSCN1, FZD7, GAL3ST3, GARIN4, GARS1, GAS2L3, GATD1, GATM, GDF15, GFPT1, GGA1, GGT7, GGTLC2, GIGYF1, GJA3, GJB2, GKN1, GMNN, GMPPB, GNA12, GNB1L, GPHN, GPNMB,
GPR137B, GPR146, GPR153, GPR157, GPR183, GPR68, GPR75, GREM1, GRIFIN, GRIP2, GRTP1, GSDME, GTF2IRD1, GUCY2F, H3C13, HABP4, HAMP, HBA2, HBB, HCN3, HEATR6, HEMK1, HES5, HEXA, HEY1,
HGFAC, HIVEP1, HLA-DOA, HLA-DQA1, HMGCS1, HMGXB3, HPS4, HR, HS3ST1, HS3ST2, HS3ST3B1, HSD11B1, HSD17B14, HSD3B7, HSPA1B, HTRA2, HTRA4, IARS1, ICOSLG, ID3, IDO2, IER3, IFITM10, IFNLR1, IFT122,
IFT140, IFT22, IFT38, IGFN1, IGSF3, IL18BP, IL21R, IL36G, IL36RN, IL3RA, IL4I1, IL7R, IMMP2L, ING5, INPP5E, INPP5F, INSIG1, INSM1, IPO9, IQCN, IRAK2, ITGB8, ITIH1, JAKMIP2, KCNC4,
KCNK1, KCNN4, KCP, KCTD13, KCTD7, KDM2B, KEL, KIAA0319, KIAA1614, KIAA1671, KIF3A, KIFC3, KLC4, KLHDC4, KLHL21, KLHL6, KRT79, KY, KYNU, L1CAM, LACC1, LAD1, LAMP1, LAMP3, LGALS3,
LGMN, LIF, LIMCH1, LMBR1, LMNA, LOC102724560, LONP1, LPIN1, LRCH1, LRTM2, LTO1, LY9, LYSET, MAG, MAMDC4, MAP3K12, MAP3K14, MAP4K3, MAPKBP1, MARCHF9, MARCKSL1, MAST2, MATK, MCOLN3, MCRIP2,
MDC1, MECP2, MEI1, METTL1, MEX3B, MFHAS1, MFSD12, MFSD2A, MGLL, MICALL2, MICOS10-NBL1, MICOS13, MITF, MLLT6, MMAB, MMP14, MMP19, MMP7, MMP9, MN1, MNMIP1, MRAS, MRC1, MRC2, MREG,
MRNIP, MROH1, MRTFB, MSANTD3, MSMO1, MSTO1, MTG1, MTUS2, MUTYH, MVK, MYBPH, MYL12BP2, MYL5, MYO19, MYO1E, MYOZ1, NAA25, NAB2, NAF1, NAT8, NAV1, NAV2, NAXD, NCAPH2, NCCRP1,
NCR3LG1, NCS1, NDP, NEDD4L, NEMP1, NFKB2, NFKBIE, NINJ1, NMT2, NPC1, NPFFR1, NPIPB3, NPR1, NQO1, NR1D1, NR1D2, NR1H3, NR3C2, NR4A3, NRIP3, NRP1, NRP2, NRSN2, NTN3, NUMBL,
NUP188, NWD2, OCSTAMP, OPA3, OPTN, OR2A1, OR2F1, OR2T6, OR6V1, OR8G5, OR9A2, OSGIN1, OTUD7A, P2RX4, P2RX7, P4HTM, PABPC4, PAK4, PAOX, PAPLN, PARP6, PAX8, PBX4, PCDHGA11, PCDHGA12,
PCDHGB4, PCID2, PDE4A, PDE4DIP, PDP2, PDXDC1, PDXK, PDXP, PEA15, PER3, PHACTR1, PHC1, PHF1, PHLDA1, PHLDA3, PHLDB1, PHLPP2, PI4K2A, PID1, PIK3R5, PINX1, PIR, PKN3, PKNOX1, PLA2G4C,
PLA2G7, PLAU, PLAUR, PLCL1, PLEK2, PLEKHM2, PLPP3, PLPP5, PLXDC1, PLXNA1, PLXNA3, PMEPA1, PMFBP1, PMM2, PMPCB, PNLIPRP3, PODXL2, POLR1A, POMT2, POU3F1, PPARD, PPFIBP2, PPIF, PPIP5K1, PPP1R37,
PPP3R2, PPRC1, PRELID3A, PRKAG3, PRKCSH, PROC, PRPF40B, PRRT1B, PRXL2B, PSD3, PTGES, PTGR1, PTTG1IP2, PWWP3A, PXDC1, PXMP2, PYROXD2, QPCTL, QRICH2, QTRT1, RAB26, RAB7B, RALA, RALGDS, RAMACL,
RAMP1, RAPGEF1, RAPH1, RAPSN, RASAL1, RASAL2, RASGRF1, RASGRP3, RBFA, RBM19, RDX, REX1BD, RFTN1, RGS12, RGS16, RHBDL3, RHCG, RIMBP2, RND1, RNF121, RPS6KA2, RTP5, RUNX2, S1PR2, SACK1G,
SARM1, SBDS, SCG2, SCGB2B2, SCIN, SCLY, SCRT1, SDC2, SDC4, SEMA6B, SERPINH1, SESN2, SETDB2, SFMBT1, SGPP2, SH3BP5, SHB, SHISAL1, SKIL, SLAMF8, SLC11A2, SLC12A8, SLC16A10, SLC17A9, SLC1A2,
SLC1A4, SLC22A1, SLC23A1, SLC25A13, SLC25A27, SLC25A34, SLC26A11, SLC29A2, SLC29A3, SLC2A8, SLC30A4, SLC35B2, SLC38A6, SLC38A7, SLC39A12, SLC39A13, SLC3A2, SLC41A2, SLC41A3, SLC43A3, SLC44A4, SLC4A2, SLC66A1, SLC6A8, SLC7A1,
SLC7A11, SLC7A8, SLC8B1, SLC9C1, SLCO2B1, SLCO5A1, SLTM, SMAD7, SMARCA1, SMG6, SNX8, SNX9, SORBS3, SOX13, SPAG9, SPATA31G1, SPATA32, SPATC1, SPHK1, SPINK1, SPIRE1, SPMIP1, SPRED1, SQLE, SQSTM1,
SRC, ST18, ST3GAL1, STAC, STAG3, STARD13, STARD9, STX4, STXBP1, SYNGAP1, SYNGR3, SYNPO, SYPL2, SYT17, SZT2, TANK, TAS1R2, TAS1R3, TAS2R39, TBC1D10A, TBC1D16, TBC1D17, TBC1D2, TBC1D26, TBC1D3B,
TBC1D7, TCHH, TDO2, TDRD15, TDRD6, TFRC, TGIF1, THRA, TIMM44, TIPE1, TJP3, TLCD3A, TM4SF19, TMEM132A, TMEM134, TMEM138, TMEM163, TMEM273, TMEM35A, TMEM38B, TMEM53, TMEM54, TMPRSS11D, TMPRSS9, TNFRSF11A,
TNFRSF14, TNFRSF18, TNFRSF4, TNFSF14, TNFSF15, TNFSF9, TNIP3, TNNT2, TNS3, TOMM40, TOP6BL, TP53BP1, TPRA1, TRAF1, TRAF5, TREH, TRIM3, TRIM33, TRIM36, TRIO, TRIP10, TRMU, TRPV1, TRUB2, TSEN54,
TSPYL2, TTC28, TUBGCP5, TULP3, TVP23A, TXNRD1, UAP1L1, UBD, UBTD2, UNC13B, URGCP, USP11, USP12, USP17L2, USP36, USP51, USP54, UTP25, VAC14, VEGFB, VEGFD, VPS37C, WDR19, WDR35, WDR59,
WDR90, WDR91, WHRN, WNK2, WNT5A, YARS1, YPEL4, ZBTB10, ZBTB17, ZBTB25, ZBTB40, ZBTB46, ZBTB5, ZC3H12C, ZC3H12D, ZCCHC14, ZFHX2, ZFP28, ZFYVE28, ZHX2, ZMIZ2, ZNF154, ZNF202, ZNF286A, ZNF287,
ZNF337, ZNF365, ZNF469, ZNF500, ZNF649, ZNF697, ZNF70, ZNF783, ZSCAN12, ZSWIM4, ZSWIM5
